Organism: Homo sapiens
Source: Enrichr library HDSigDB Human 2021
Set type: gene signatures collected for Huntington's disease research
Resource: https://www.hdinhd.org/

Genes (723):
CBFB, FAH, ACVR2A, DEPTOR, SIX2, MYL12A, ANAPC5, UGT1A10, LRRFIP1, CD59, TUBGCP4, PDE4B, H2AC20, NAT9, ABCC1, SLC43A3, PNN, BTG3, CES1P1, TUBB4B, RNF126, ABCC9, BPNT2, ODF2, PIK3R1,
UGT1A8, RETN, ARPP19, RBCK1, B3GALNT2, EGLN1, XRCC5, SLC20A1, MGME1, ACYP1, TNFAIP2, MT1X, VIM, FADS1, PDLIM1, USP14, SPAST, RPP30, SYTL2, MMAB, PI16, MC2R, MPP3, ARPC5, RTP4,
NUDT7, TST, ARRB1, AK2, BCKDHA, PLA2G7, TTC1, FXYD6, NRAP, PHYKPL, PABIR1, WWP1, INCA1, DDX46, TAGLN2, CSNK2A3, ATP1B2, KCNJ8, APCDD1, CCZ1B, IDH3B, EGLN2, HPD, BLZF1, AS3MT,
XPR1, ATP1B1, CENATAC, PHKA1, PPP1CC, MAPK14, NINJ1, MYO1B, GOLPH3, LMOD2, GYS1, DYM, ACOT9, LARP1, ATAD3A, IRF2, VEGFD, PARP6, FERMT2, HACD2, CIB2, RAB11FIP5, TNXA, LIPE, PITPNA,
H2AC18, SULT1A2, NDUFAF5, IFITM3, SNURF, NUDT4, ADH1A, ORM2, DCUN1D1, UBL3, TGM2, MTA1, IVD, LMNA, MID1IP1, PDRG1, OTUD6B, SLC1A3, CYP2F1, YWHAB, ZNF318, PTGIS, SMYD1, MTCH2, SORBS1,
SIL1, GBP4, HIBADH, PDCD6IP, DHRS4, CCDC50, CRIP1, PHKA2, CCDC88C, SMARCA1, GALT, VIPAS39, ASB14, NNT, ENPP2, CD68, CALM1, NOMO2, PHLDB1, SRPRA, RNF11, ZNRF2, GUCD1, NAP1L1, P4HA1,
IRGM, MORF4L2, PRMT3, FNDC1, TUBB2A, GNA13, GSTA1, LBX1, IFITM1, COL15A1, CDO1, SLC2A1, MLLT3, ADH1B, HSPH1, ARHGAP6, PDCD2L, RBFOX1, PSAT1, H4C2, GM2A, RABGEF1, SERPINA3, ATAD3B, KCNQ5,
PNO1, DUSP13B, CYB5B, LGALSL, UCP2, JPT1, SAMD8, H3-3A, EXOC6, DHRS4L2, USP19, SDHAF1, TPD52, CPE, STAU2, DYNLL2, PTP4A2, BCAT2, ALAS1, DGAT1, ITPR1, ITM2C, RSRP1, TMCC2, PRR13,
MACROD2, TPR, SMARCD3, ATG12, ASNS, PXMP2, ALG2, METTL5, H4C1, DUSP7, PARM1, EPS15, UGT1A1, ZNHIT3, ADM, GDAP1, PRDX2, COPS7A, VAMP7, DDT, WNT4, DDIT4L, CAST, IGFBP5, PPP2CA,
SULT1A1, ATP6V0E1, RAB34, MGST2, AK4, SUB1, PKP2, PYGL, LARP1B, GSTM1, AHNAK, ACACB, WBP1, CALM2, COX6A1, GSTK1, TAB2, SLC37A4, PHOSPHO2, PMM1, IGFBP4, PHYHD1, ASB4, RFC4, INPP5K,
CES1, ALDH1L1, PRKCE, SIN3B, DCPH1, DAP, MAP3K6, ARMC5, EEF1AKMT1, TMEM109, CST3, NUDT2, CCND2, SMS, MRPS35, NKAIN1, ACOT2, RAB28, MTREX, CCN3, POSTN, TMED2, TMEM141, CEMIP2, ATOX1,
TMEM100, TAF12, C2CD2, CLMN, NOMO3, UBQLN1, GLUL, ELOC, ACP5, TLCD4, UFC1, NOMO1, UGT1A6, GSTA5, RNF128, SLC24A3, CACYBP, DDTL, PHKB, SERBP1, TGFBI, LIMD2, SULT1A4, CORO1B, SLC38A3,
DRAP1, LAMTOR1, DHRS4L1, BCAR3, GSTA3, LMCD1, AMD1, PRODH, EXOSC7, ANKRD2, RXRG, GYS2, SPOCK2, KCNC4, TSPAN8, MRAP, HIGD1A, RPIA, REEP1, STX2, DNASE1L1, HTRA1, H4C5, PHB2, TANGO2,
GBP7, KYAT3, EIF2S2, FIBIN, SFXN4, GPT2, FAM3C, MRPL52, KMT5A, RALA, TMX2, COPE, UTP6, AAMDC, DUSP3, CLIC4, CELF2, RRM2B, UGT1A5, MAT2A, FEZ2, SMOC2, TIRAP, ACAA2, GEMIN7,
NUDT16, PLA2G12A, TRAPPC2, CIDEC, HUWE1, AQP4, HIKESHI, H4C13, CCZ1, ADGRL4, DESI2, CLTA, NT5DC3, ELOB, UBE2G1, PCBD2, ACOT1, CLCN1, BZW1, GSTA2, UBE2D1, LPL, STAT5B, IDH2, H2AC19,
SSX2IP, PEX16, ACTR10, AIMP2, OLA1, MLLT11, SERHL2, MYL12B, ADGRG1, MAP4K3, SLC38A4, PLIN4, CMPK1, ORC3, TF, UVRAG, RHOBTB2, DGLUCY, SH2B2, H4C14, SEC61A2, SLC25A10, DAP3, DHRS11, TNNC1,
GDE1, LAPTM4B, CCDC43, FUCA2, AHCYL1, CA3, DNAJA1, MYH7, ARFGEF1, MYOZ1, GPX8, SULT1A3, GNMT, PGP, TRIP12, MMP2, AACS, EXOC7, AKIRIN1, DBI, CAMK2G, ELN, SLC1A5, FBXO9, POLE4,
MYH6, HSD17B12, PRKD1, SMOX, CUEDC1, SLC25A5, CUL4B, DKK3, UGT1A3, TMEM167A, ACSM3, HSPB1, RBP4, EEPD1, SH3BGRL3, PRPS1, IDNK, PAK1, DNAJB1, CA4, TDRP, TOMM20, STYX, ADI1, OTUB2,
CNTNAP2, ST3GAL2, H4C3, GAA, RHOU, HIPK1, LRG1, H4C15, ATP1A2, GLO1, ST3GAL5, PEX3, LTN1, H3C13, MLEC, CYP2F2P, NREP, LGALS3, RABEP1, E2F8, LRP1, SEMA7A, MTAP, ATP2A2, UBE2NL,
MACIR, ANXA4, MVB12B, H4C8, PNPLA2, CAPZA2, GSTM2, H4C4, CACNA1S, CIDEA, RPS6KA3, XPO7, ALDH2, MAP2K6, ZNF638, MEG3, EEF1E1, TECR, CMBL, SERHL, VAPB, H3C15, PRG4, RIPOR1, TMEM185A,
ACTC1, NAA15, TAFA5, PABPC4, ORMDL3, DGAT2, CCNE2, CALM3, PITPNM1, PLEKHB1, GLUD1, MAP2K3, CAPN3, MYH3, S100A10, H4C6, SFXN1, EXOC4, ANK1, KSR1, LAMP2, PSMC5, TPM3, HUS1, IDH1,
PLA2G6, ACSL1, HERPUD1, VPS41, NNMT, PRXL2B, PDE8A, SPG21, KMT2A, CTTN, CLNS1A, CACFD1, CUL3, S100A4, FEN1, MGLL, MRPL28, CSNK2A1, IFNGR2, ANK3, BSCL2, SIRAL1, PGM1, MOSPD1, FOXO1,
HRAS, SLC25A37, PPP1R14C, IL12A, TMEM209, TNFRSF1A, ADIG, FARSB, CRKL, ADH1C, CLUH, IFTAP, CASQ2, H4C16, TFB2M, SMARCD2, CALML4, CTDSPL, DEDD, PRDM4, ALG14, MGST3, KPNA1, UGT1A9, SH3GLB1,
EZH1, GOT2, H4C12, GSTZ1, ATAD3C, BGN, SFXN3, UBE2N, USP4, F2R, KAZALD1, ABCG2, FN3K, GLUD2, FUNDC1, TSR2, IBTK, SPPL2A, TNS2, FXYD5, CACNG1, PHYH, DOP1B, CCT6A, GSTM5,
CYTH1, AK4P3, DBNDD2, PRDX4, PTER, EIF2D, FLNC, RASD2, EGLN3, ORM1, PMEPA1, EPB41L2, PDLIM7, H4C11, APOC1, CXCL14, APEX1, TMEM176B, COX8A, OSBPL1A, SLN, G6PD, CKS1B, ACAA1, MRPL41,
NHP2, QSER1, CATSPER2, GPR155, PLAAT1, WFDC21P, ANKRD13A, IGF2, GTF3C6, FASTKD2, GRAMD1A, RPRD1A, H2AZ1, SEC61B, SLCO3A1, ACTA2, PPP1R14B, TGOLN2, COASY, SDF4, ARFGAP2, ECHS1, ABHD5, CAP2, NEDD4,
SMTNL1, ANXA6, CCNG1, RAMP2, IFITM2, PMP22, APMAP, CDC50A, ULK2, ACSS2, COMT, MYBPH, ENC1, SLC41A1, MED7, VPS37A, GID4, SLC25A35, PCK1, TRMT112, CEBPA, MPZL2, MVD, H3C14, HACD1,
ASPN, POMK, UGT1A4, GPT, MT2A, ASPH, H3-5, FIP1L1, GHR, EVC, TIMP4, KCNAB1, FHOD3, TNS1, TOP1, SPTAN1, CYB5R3, FXYD6P3, NFYB, KCTD9, HSPB7, CHPT1, REEP5, CNIH1, RHOA,
SELENBP1, NUTF2, COQ8A, AKR1B1, CIBAR1, ANXA11, HSPA4, H4C9, SNRPN, TCEAL9, FRZB, LCLAT1, EHBP1L1, KPNA3, GPCPD1, OXR1, SATB1, TNNT1, SNX5, CDC42, PSME3, TNXB, UGT1A7

Gene list: Expression In Quadriceps Muscle Of Clcn1 Null Myotonic Dystrophy Mice (MOE430A Array) GSE14691
Study: GSE14691
